Organism: Homo sapiens
Source: Harmonizome dataset CM4AI KOLF21J CRISPRi Gene Perturbation Atlas
Set type: gene perturbation
Association: gene-gene perturbation associations by differential expression of gene A following perturbation of gene B
Measurement: gene expression by RNA-seq

Increased expression (207):
TMEM176B, PLCH2, MSC, SCNN1G, DIRAS2, GYPB, C19orf67, NUGGC, CA1, SLC39A2, PTH2, TMEM100, SCGB3A1, MUC6, GLUD2, PRSS41, PCDHB1, TNNI1, MILR1, BLK, WT1, PTGFR, OR13C3, PRDM13, MRC1,
UBE2NL, SP5, C2orf78, ACY3, MAS1, CYP4A22, EPHB3, FAM216B, OR5V1, CACNG1, RGPD3, KHDC3L, OCM2, SMIM5, KCNE1, ACVRL1, GNG13, LONRF3, SGCG, OR5B12, PNMA6F, LTB4R2, LDB3, SPEM1, STMN4,
FAM220A, MYPN, MLANA, NDP, ROPN1, GBP6, ERVW-1, EXOC1L, RHEX, CPHXL, GARIN5B, SPATA46, MINAR2, TMEM275, ALPG, NECTIN4, TAS1R1, STARD6, LOC124909439, ACR, SIX2, SRMS, CLEC12A, CHADL, FGF21,
VTN, CHRND, SLFN14, OAS1, CDSN, RASAL3, HSPB6, MYH15, CD79A, TNFRSF14, PCDHB11, ARL5C, RHOXF2, GPR52, BTBD16, ODF4, RGSL1, NXNL1, OR56A3, NOBOX, MR1, KCNK4, FNDC8, HIGD2B, CCDC152,
IL17REL, APOD, CEACAM16, FCN3, PDCD1, SERPINB5, CERKL, B4GALNT2, ALDH3B1, APOC2, CD5L, TPSB2, KLK11, HMGCS2, MAP3K19, KLK12, LRRC15, GLOD5, TF, BTNL2, THTPA, PIH1D2, KIF4B, CSDC2, IL10RA,
MUC17, SSMEM1, NNMT, TEX38, ADAM20, SLC38A11, NKPD1, IRX1, SLC17A2, SRD5A2, GOLGA8S, SOST, FOXS1, KCNH3, GALNT15, TBC1D28, DEFB135, SLN, TYR, NUTM2D, GPR150, ARHGAP40, LPAR5, ACSS1, GCM1,
ADGRF5, ADGRF4, CARNS1, TMEM139, DNAAF1, MCHR1, CFAP141, TMEM225B, GPR78, SLC39A5, PON1, C5AR1, PGM5, ZBED3, DMC1, DMRT1, RIMBP2, TMEM45B, SLC41A3, SCN11A, STOML1, SNW1, ID1, RAB26, AARD,
XYLB, SAMD1, ZNF439, THEM4, SEMA6D, UBL5, PWP2, RBL1, GABRR3, HCFC1, ZC3H11D, MPIG6B, RPL12, LOC107986837, TMPRSS4, RASA1, PHYHD1, LSM5, MTHFD2L, TMEM204, RTBDN, PAK4, AIRIM, ENTPD1, TBCK,
HOGA1, DUS1L, NBEAL1, CCDC142, CFAP418, ARHGAP11A, ZNF428

Decreased expression (76):
- LY6L (lymphocyte antigen 6 family member L)
- CYP26C1 (cytochrome P450 family 26 subfamily C member 1)
- UCP1 (uncoupling protein 1)
- IL5RA (interleukin 5 receptor subunit alpha)
- PON3 (paraoxonase 3)
- CX3CL1 (C-X3-C motif chemokine ligand 1)
- SPAM1 (sperm adhesion molecule 1)
- PTX3 (pentraxin 3)
- ARHGDIB (Rho GDP dissociation inhibitor beta)
- OR8D4 (olfactory receptor family 8 subfamily D member 4)
- TMEM233 (transmembrane protein 233)
- IAPP (islet amyloid polypeptide)
- MPPED1 (metallophosphoesterase domain containing 1)
- HIVEP3 (HIVEP zinc finger 3)
- LTB (lymphotoxin beta)
- CNGA4 (cyclic nucleotide gated channel subunit alpha 4)
- SPI1 (Spi-1 proto-oncogene)
- KASH5 (KASH domain containing 5)
- IL17D (interleukin 17D)
- PCDHGB6 (protocadherin gamma subfamily B, 6)
- TBXA2R (thromboxane A2 receptor)
- IGFBP7 (insulin like growth factor binding protein 7)
- NLRC3 (NLR family CARD domain containing 3)
- DGCR6 (DiGeorge syndrome critical region gene 6)
- FRMPD1 (FERM and PDZ domain containing 1)
- PADI1 (peptidyl arginine deiminase 1)
- NPM2 (nucleophosmin/nucleoplasmin 2)
- RANBP3L (RAN binding protein 3 like)
- SPATA45 (spermatogenesis associated 45)
- KLHL10 (kelch like family member 10)
- GCNT3 (glucosaminyl (N-acetyl) transferase 3, mucin type)
- SMIM31 (small integral membrane protein 31)
- SLC5A11 (solute carrier family 5 member 11)
- EGFL6 (EGF like domain multiple 6)
- CLNK (cytokine dependent hematopoietic cell linker)
- RPP25 (ribonuclease P/MRP subunit p25)
- HNRNPLL (heterogeneous nuclear ribonucleoprotein L like)
- FUBP1 (far upstream element binding protein 1)
- LINC02560 (long independently transcribed non-coding RNA 2560)
- TGDS (TDP-glucose 4,6-dehydratase)
- GALNT4 (polypeptide N-acetylgalactosaminyltransferase 4)
- SMO (smoothened, frizzled class receptor)
- RLIG1 (RNA 5'-phosphate and 3'-OH ligase 1)
- KMT5B (lysine methyltransferase 5B)
- CSMD1 (CUB and Sushi multiple domains 1)
- ELOA (elongin A)
- MYBPC1 (myosin binding protein C1)
- ARL11 (ARF like GTPase 11)
- FAM217B (family with sequence similarity 217 member B)
- LRFN1 (leucine rich repeat and fibronectin type III domain containing 1)
- NRG4 (neuregulin 4)
- FAM131A (family with sequence similarity 131 member A)
- ATG2A (autophagy related 2A)
- CDK5RAP1 (CDK5RAP1 mitochondrial tRNA methylthiotransferase)
- RANBP10 (RAN binding protein 10)
- BRINP1 (BMP/retinoic acid inducible neural specific 1)
- NR4A1 (nuclear receptor subfamily 4 group A member 1)
- KIF26A (kinesin family member 26A)
- REP15 (RAB15 effector protein)
- UXT (ubiquitously expressed prefoldin like chaperone)
- RBM44 (RNA binding motif protein 44)
- FAM110D (family with sequence similarity 110 member D)
- RO60 (Ro60, Y RNA binding protein)
- ABCB10 (ATP binding cassette subfamily B member 10)
- TAS2R4 (taste 2 receptor member 4)
- ANPEP (alanyl aminopeptidase, membrane)
- RNASE4 (ribonuclease A family member 4)
- ENO3 (enolase 3)
- SLC35D1 (solute carrier family 35 member D1)
- TMEM61 (transmembrane protein 61)
- TIA1 (TIA1 cytotoxic granule associated RNA binding protein)
- LRATD2 (LRAT domain containing 2)
- TMEM254 (transmembrane protein 254)
- MAP3K9 (mitogen-activated protein kinase kinase kinase 9)
- PTPRG (protein tyrosine phosphatase receptor type G)
- NPAS1 (neuronal PAS domain protein 1)

Gene list: KIF7
kinesin family member 7. This gene encodes a cilia-associated protein belonging to the kinesin family. This protein plays a role in the sonic hedgehog (SHH) signaling pathway through the regulation of GLI transcription factors. It functions as a negative regulator of the SHH pathway by preventing inappropriate activation of GLI2 in the absence of ligand, and as a positive regulator by preventing the processing of GLI3 into its repressor form. Mutations in this gene have been associated with various ciliopathies. [provided by RefSeq, Oct 2011] (NCBI Entrez Gene Database, 374654)
